# monastrol-311

Organism: Homo sapiens
Source: Harmonizome dataset CMAP Signatures of Differentially Expressed Genes for Small Molecules
Set type: small molecule perturbation
Association: gene-small molecule associations by differential expression of gene following small molecule perturbation
Measurement: gene expression by microarray

Increased expression (99):
- NMT1 (N-myristoyltransferase 1)
- TTC22 (tetratricopeptide repeat domain 22)
- MT1HL1 (metallothionein 1H like 1)
- HLA-C (major histocompatibility complex, class I, C)
- WIZ (WIZ zinc finger)
- BICD2 (BICD cargo adaptor 2)
- ARHGEF10 (Rho guanine nucleotide exchange factor 10)
- PDXK (pyridoxal kinase)
- ARFRP1 (ARF related protein 1)
- CDK10 (cyclin dependent kinase 10)
- WDR91 (WD repeat domain 91)
- TRIM23 (tripartite motif containing 23)
- ATP6V0A1 (ATPase H+ transporting V0 subunit a1)
- VARS1 (valyl-tRNA synthetase 1)
- L1CAM (L1 cell adhesion molecule)
- LIAS (lipoic acid synthetase)
- PPP2R2D (protein phosphatase 2 regulatory subunit Bdelta)
- MPPE1 (metallophosphoesterase 1)
- ZNF446 (zinc finger protein 446)
- TRPM4 (transient receptor potential cation channel subfamily M member 4)
- TTLL4 (tubulin tyrosine ligase like 4)
- GNA14 (G protein subunit alpha 14)
- ARHGAP45 (Rho GTPase activating protein 45)
- TRAK1 (trafficking kinesin protein 1)
- LGALS8 (galectin 8)
- ARRB1 (arrestin beta 1)
- EFHC1 (EF-hand domain containing 1)
- CDYL (chromodomain Y like)
- MAP3K12 (mitogen-activated protein kinase kinase kinase 12)
- IDH3G (isocitrate dehydrogenase (NAD(+)) 3 non-catalytic subunit gamma)
- B3GAT3 (beta-1,3-glucuronyltransferase 3)
- TIMM44 (translocase of inner mitochondrial membrane 44)
- ATG13 (autophagy related 13)
- MYO9B (myosin IXB)
- FGFR4 (fibroblast growth factor receptor 4)
- RUNDC3A (RUN domain containing 3A)
- KDM4B (lysine demethylase 4B)
- BIK (BCL2 interacting killer)
- PYGB (glycogen phosphorylase B)
- KCNAB2 (potassium voltage-gated channel subfamily A regulatory beta subunit 2)
- CHAT (choline O-acetyltransferase)
- PCDHB12 (protocadherin beta 12)
- DELE1 (DAP3 binding cell death enhancer 1)
- TMC6 (transmembrane channel like 6)
- FOXRED2 (FAD dependent oxidoreductase domain containing 2)
- SNAPC4 (small nuclear RNA activating complex polypeptide 4)
- PCSK7 (proprotein convertase subtilisin/kexin type 7)
- AKAP17A (A-kinase anchoring protein 17A)
- ABLIM3 (actin binding LIM protein family member 3)
- NOL3 (nucleolar protein 3)
- TRIM3 (tripartite motif containing 3)
- MYL10 (myosin light chain 10)
- SLC6A8 (solute carrier family 6 member 8)
- RAB4B (RAB4B, member RAS oncogene family)
- NCAPH2 (non-SMC condensin II complex subunit H2)
- ARPC4 (actin related protein 2/3 complex subunit 4)
- YY1 (YY1 transcription factor)
- ZFP36 (ZFP36 zinc finger CCCH-type)
- SBNO2 (strawberry notch homolog 2)
- RABEP2 (rabaptin, RAB GTPase binding effector protein 2)
- RNFT2 (ring finger protein, transmembrane 2)
- FOSL1 (FOS like 1, AP-1 transcription factor subunit)
- MICALL1 (MICAL like 1)
- RPLP2 (ribosomal protein lateral stalk subunit P2)
- MAGEA3 (MAGE family member A3)
- SPTBN1 (spectrin beta, non-erythrocytic 1)
- PRSS50 (serine protease 50)
- SLC24A1 (solute carrier family 24 member 1)
- ARSA (arylsulfatase A)
- RNF25 (ring finger protein 25)
- PLEK2 (pleckstrin 2)
- OR7E47P (olfactory receptor family 7 subfamily E member 47 pseudogene)
- GMIP (GEM interacting protein)
- DLGAP4 (DLG associated protein 4)
- ERO1A (endoplasmic reticulum oxidoreductase 1 alpha)
- CNPY3 (canopy FGF signaling regulator 3)
- KRI1 (KRI1 homolog)
- WDR25 (WD repeat domain 25)
- ABCB9 (ATP binding cassette subfamily B member 9)
- TEDC2 (tubulin epsilon and delta complex 2)
- DVL2 (dishevelled segment polarity protein 2)
- DST (dystonin)
- EFNB3 (ephrin B3)
- ADAM22 (ADAM metallopeptidase domain 22)
- KCTD13 (potassium channel tetramerization domain containing 13)
- IL11 (interleukin 11)
- PLPPR2 (phospholipid phosphatase related 2)
- ALDH3B2 (aldehyde dehydrogenase 3 family member B2)
- ITPKB (inositol-trisphosphate 3-kinase B)
- OLFML2A (olfactomedin like 2A)
- THTPA (thiamine triphosphatase)
- SQSTM1 (sequestosome 1)
- ALOX12P2 (arachidonate 12-lipoxygenase pseudogene 2)
- NCLN (nicalin)
- RRAS (RAS related)
- MAD1L1 (mitotic arrest deficient 1 like 1)
- TRAPPC12 (trafficking protein particle complex subunit 12)
- CSTF2T (cleavage stimulation factor subunit 2 tau variant)
- ATP2A3 (ATPase sarcoplasmic/endoplasmic reticulum Ca2+ transporting 3)

Decreased expression (95):
ABCA11P, AGBL2, ALPK1, APBA1, ARHGEF6, CA5BP1, CA6, CACNG2, CCNP, CD300C, CD3D, CDADC1, CDK20, CDKL3, CH25H, CHRNA10, CLDN1, CLXN, CRLF2, CRYGA, CTLA4, CTNNBIP1, CYP26A1, CYSLTR2, DCSTAMP,
DHRS9, DNAAF11, DYSF, ESPN, EVPL, F7, FOXC1, GABRB2, GAGE3, GALR3, GAS8-AS1, HCG9, HMGA2, HOPX, HOXB9, IFIT1, ITGA8, KDM8, KLHL4, KLRB1, LIN28A, LIN7A, LOC441601, MAGEA5P, MED31,
MNMIP1, MNT, MTERF4, MUC2, MYOC, NDST4, NR1I3, NYX, ONECUT2, OXT, PHOX2A, PIP, PLA2G2A, PRLH, PTPRT, RAB33A, RGP1, RLN1, RPH3A, RPS17P5, SAG, SCNN1D, SIGLEC5, SLC28A1, SLC39A2,
SPATA7, SPP1, SPP2, STAG3L4, SYN1, TEX13B, TGM5, TMEM140, TMPRSS6, TNNC2, TSHZ2, UNC93B1, VEZT, VN1R1, WNT2, ZBED2, ZC4H2, ZKSCAN4, ZNF140, ZNF816
